FZD3 knockdown 96h PC3
Homo sapiens, Enrichr library L1000 Kinase and GPCR Perturbations

Set type: genes differentially expressed after knockdown, knockout, mutation or overexpression of the named gene
Resource: https://clue.io/

Up-regulated or higher (300):
ZNF137P, FCGR1A, DUSP7, RAI14, TONSL, RUNX1T1, HCG4, MGAT5, ARHGEF16, GPR85, HOXD12, ATF7IP, SPACA1, KDM8, DELEC1, GEMIN7, S100A4, ADAMTS13, XRCC4, VSX1, MDFI, ALPG, CDK5R1, SCAND2P, KRTAP9-9,
RPL23AP53, TP53AIP1, GPLD1, GATB, BTNL3, H1-5, H4C7, CNOT4, OTUD7B, ZNF254, ELP6, TTLL7, MAMLD1, WBP2, ACTL6B, SMAD5-AS1, DHX8, RPL7A, SLAMF7, ENTPD7, GCM2, RAP1GAP, PDCD11, LINC00260, STX6,
TIPRL, APH1A, CCL25, CRYBG2, LARGE1, RFPL1, TRPC2, SZRD1, MAT2A, CCNT2, SSTR3, KATNB1, CTAGE9, RPS10, GP9, MTMR10, LMTK2, STXBP2, LOC220077, SSH3, MMP15, PIK3R2, FOXC1, ABCF3, HES2,
ESR1, RBM22, COQ8B, TULP3, TXNIP, SPRYD7, FOXC2, BLCAP, HES1, FER1L4, NOLC1, HEBP1, RERGL, MED25, IGFBP7, EDA, IST1, C13ORF41, MYO7B, GLCE, SMYD3, HPRT1, PGAP1, PPAN, MAP2K4,
RADX, RABGAP1, ETV3, MAL, RAP1A, ALOXE3, LOC389906, ZNF212, OR7C1, ST3GAL4, FETUB, GRIN1, APOF, MIEF1, PCDHGA10, WDR25, TIGD6, FFAR2, APC2, SYT5, FAM90A1, CLIC1, LOC100507619, YIF1B, KNL1,
UPF2, PCDHB8, PRIM2, OPRK1, PGCKA1, HLA-F-AS1, TRPV6, FGF12, KCNG2, PCDHB17P, EGLN2, ITGA2B, RUFY1, POU1F1, PBOV1, KIR2DL4, PSEN2, GGA2, PLEKHH3, METAP2, CYP2J2, RAB35, POLL, MPIG6B, OTUB2,
F2RL3, ZSWIM1, RAP2A, PPARD, SMAD6, ZNF667, TNIP2, IL9, CBLB, SCYL3, MRPS11, GPR21, HSD17B2, MTUS2, TCHH, ZNF710, CFAP45, CLDN9, RPL6, BIRC7, PLEKHF1, EPB41L1, DRD2, ZNF518A, VHL,
PDE4C, B3GALT1, WIZ, TEX15, RIMS1, CCDC30, TEX13A, CASZ1, BRSK2, RAB40C, TMEM40, SH2D3A, GRIK2, CPEB3, NACA2, TESK1, MVK, NFYA, YOD1, TRIP11, SNAP91, CHST8, TRAPPC6A, DHX32, GALR2,
ERCC2, GTPBP1, SLC5A2, FAM30A, BRD3OS, OPRD1, GAPDH, KCNJ9, ZC3H7B, CYTH3, DNAJC28, FOXN1, PCDHGA1, TRAK1, HNF4A, CEBPZ, RPL35A, SNAPC2, ZNF280B, CEP250, RPL12, SPECC1L, KRT32, LOC100130741, RPS25,
IL3RA, IL12RB1, RAPGEF2, PCDHGA3, BRD7P3, GRTP1, PTCRA, PCYT1B, KIAA1661, ILKAP, GPR45, DGCR6L, UBE3B, CNOT1, SPR, XRCC6, UBXN7, NUDT7, MRPL2, PRSS50, H4C8, APCS, MXRA8, HRH1, SLC52A1,
STYK1, COLEC10, SIPA1, ACADS, MEAK7, EPB42, NECTIN3, MAD2L1BP, ZNF80, ARHGAP24, PLLP, NTRK3, KCNH1, CES2, CLTB, PITX3, VAC14, AAMDC, SYT12, TAF4, EPN3, CCDC82, MYH14, TTC22, NSMAF,
ZFP37, TP53I11, WNT6, YWHAQ, SLC12A4, TMEM59, SNAP25, GABRG3, IQCB1, KRT19P2, SLC4A5, TAB1, RPL9, HLA-DOA, TRIM2, STAP2, FBXL18, MAP1LC3B, WDR5B, ANAPC2, LOC400084, MYT1, FAM120C, SPIN2A, ULK1

Down-regulated or lower (300):
ZFP2, TGOLN2, MPZL1, VPS45, ACSBG1, FAM110D, GOLGA2P5, GFOD3P, MTHFD2L, FANCG, ACVR2B, TPRA1, SOCS7, KCNQ1DN, ARL6IP1, EXOSC9, ANGEL2, ATG101, TRAM2, ALOX12, SAMD4B, COPS3, TYW1, STK38, LHX1,
PEX12, RNF38, ZBTB39, ZBTB25, SVEP1, INTS15, NUBP2, AAK1, SLC36A1, RSPH14, HYDIN, SMC1A, NDUFA5, PML, KYNU, EZH1, NFX1, SMO, SLC25A14, ACAT1, DNM1, MPPED1, SYT2, RPN1, KRT37,
TRAPPC9, CDCA8, NOL7, RIN3, NUP62CL, FAM66D, GET1, TRAF3, LBR, POLG2, ABCC3, SFI1, CDK4, HAUS5, SOSTDC1, CENPE, G0S2, PITPNA, ASCC3, HRH4, PLCB2, ETF1, ZZZ3, UBE3C, MYCNOS,
COQ10B, DHX30, CCNB2, CHMP7, PRM1, CHRNA6, MARCKSL1, HNRNPR, ADGRB1, IGFLR1, TCP10L, UCP1, DHX16, ATF7IP2, TTC21B, SLC25A32, NUP62, LDAH, SECISBP2, INPP4A, SF3A3, KCTD17, ARHGDIG, IARS1, SNRNP27,
FCAR, POT1, ZC3H14, TCF7, PDLIM3, PITPNM3, SMARCA2, RRP15, UBR7, ZNF3, QKI, DHFR, KRT1, BSN, ZNF696, NUP88, RPA1, NSUN5P1, BRIP1, CTRB2, DPH2, RNF8, TAF4B, EPB41, ARSB,
FOSB, THOC7, MAK, USP19, COPS7B, AAGAB, NCKIPSD, ZIC4, SKIC3, RXYLT1, SMARCD2, NALF1, CGRRF1, NUDT4, P2RY1, B9D2, QPRT, GBP2, DPYS, CHRD, RANGAP1, CEP135, CDHR1, SLC22A6, GAA,
TPSG1, INSL4, MLN, SCCPDH, LTB4R, PHTF1, DBP, ZSCAN12, EIF4E, SIGMAR1, FLCN, XIAP, CCDC28B, TRAK2, TPM1, SIRT5, RAB11FIP5, NUP85, NOSIP, FGF6, PTPN2, TNFSF11, ELK1, DPY19L1P1, RALA,
UBE3A, MOK, TROAP, BUB1, MST1L, DCXR, SF3A1, ENGASE, NDUFS4, SCRIB, AKAP17A, DCAF17, JAG1, GABBR2, UQCRB, ZNF226, SLC7A1, SH2B1, TNP1, PPP2R5A, IFT122, TMEM121, CCL27, ZW10, TNFAIP2,
DCTD, CELSR3, LSM2, RHO, BRCA1, LARP7, BAHD1, PRORP, LRRC75B, TIMM9, DLD, BLMH, DNMT1, SH3BP1, GSTM1, THRA, FPR1, ATP5ME, ZNF223, ABCC8, TSPAN14, HSPA6, TAS2R16, CENPN, NRF1,
FAM204A, FKTN, FAT1, MYT1L, LMAN2, CBR3, NUBP1, ERLIN2, NPAS3, TXNRD1, SLC29A2, TOR3A, CALU, PTBP3, HMMR, HAUS3, IL15, PLA2G2E, TCF3, RPLP2, SLC12A5, KIF15, REST, NISCH, CYP2W1,
PPP2CB, APIP, CCL20, STK25, TAF5, SOCS1, PIN1, USP39, CSNK1A1, ADGRF1, CCL7, RBM34, ZNF142, KLF6, ENOPH1, SIRT6, MBNL1, NMT1, IL12A, H3C3, CLDND1, RABGGTB, SUV39H1, PIK3R5, WDR6,
ADO, PLK4, CHAC1, SGSM2, NAGK, CORIN, TLR4, COL16A1, SPTLC1, DNAJC7, IGFBP1, DONSON, NRL, FGL1, KCNK7, GUCA1B, MUC8, ATP6V0A2, FDFT1, ZNF16, MAX, COG2, FANCI, H2AX, SH3GL3
